# Liver RNA M44 Module (Floralwhite) PMID26900923

Organism: Homo sapiens
Source: Enrichr library HDSigDB Human 2021
Set type: gene signatures collected for Huntington's disease research
Resource: https://www.hdinhd.org/

Genes (102):
ADIG, CDH24, CPT1B, ACRBP, FAM161B, TRMT10B, ALKBH1, FBF1, DND1, RTBDN, CCDC74A, DIDO1, CYBC1, TMEM25, ZGLP1, TAS1R2, ESPNL, GDF9, CYP27B1, PPP1R10, GZMM, SLC27A3, CHAD, SH2D5, NFYA,
CRIP3, ZSCAN29, COL11A2, ZNF235, TENT5C, AOC2, ADAM1A, ZNF668, CABYR, TRPV1, NIBAN3, RBM3, DOC2A, GCNT7, COL7A1, CBLL1, ZNF146, DOK3, POGZ, UTP23, TTF1, NOXRED1, POFUT4, MED26, HSPA1B,
ARL9, DUSP8, ANKRD33B, RBM12B, SEZ6L2, ZNF607, EFNB3, TRA2A, CTXN1, LAG3, BFAR, RAC3, TIGD3, CCDC74B, YTHDC1, FBXL22, PRKAB2, NAT14, ZBED4, SPATA2, MFAP1, TRIM25, TTLL3, UBAP1L, NRIP2,
TAS1R3, RBM18, MRM1, SCARF1, C1QTNF12, HSPA1A, CBLL2, AVIL, SPAG8, FAM53B, ZMYND10, CHRNA9, CTCFL, BUD13, YTHDF2, KCND1, TESMIN, ZMYM1, OPN3, STKLD1, SCAF4, CRAMP1, DNASE1L2, SLC23A3, GTSE1,
DPF2, THAP2

Study: PMID:26900923
